Set: isoxicam-1862
Species: Homo sapiens
Database: Harmonizome dataset CMAP Signatures of Differentially Expressed Genes for Small Molecules
Set type: small molecule perturbation
Association: gene-small molecule associations by differential expression of gene following small molecule perturbation
Measurement: gene expression by microarray

Increased expression (100):
- ACADS (acyl-CoA dehydrogenase short chain)
- AHI1 (Abelson helper integration site 1)
- AKAP9 (A-kinase anchoring protein 9)
- APBB2 (amyloid beta precursor protein binding family B member 2)
- ARNT (aryl hydrocarbon receptor nuclear translocator)
- ATP5F1C (ATP synthase F1 subunit gamma)
- B4GALT7 (beta-1,4-galactosyltransferase 7)
- BAX (BCL2 associated X, apoptosis regulator)
- BMAL1 (basic helix-loop-helix ARNT like 1)
- CASP8 (caspase 8)
- CD58 (CD58 molecule)
- CDC14A (cell division cycle 14A)
- CDK13 (cyclin dependent kinase 13)
- CLEC4E (C-type lectin domain family 4 member E)
- CLN8 (CLN8 transmembrane ER and ERGIC protein)
- CLSPN (claspin)
- CNPPD1 (cyclin Pas1/PHO80 domain containing 1)
- CSF2RA (colony stimulating factor 2 receptor subunit alpha)
- DDR1 (discoidin domain receptor tyrosine kinase 1)
- DDX31 (DEAD-box helicase 31)
- DEAF1 (DEAF1 transcription factor)
- DOK1 (docking protein 1)
- DYNC2LI1 (dynein cytoplasmic 2 light intermediate chain 1)
- EEIG1 (estrogen-induced osteoclastogenesis regulator 1)
- ELOVL5 (ELOVL fatty acid elongase 5)
- ELOVL6 (ELOVL fatty acid elongase 6)
- ERN2 (endoplasmic reticulum to nucleus signaling 2)
- FMOD (fibromodulin)
- FRZB (frizzled related protein)
- FSCN3 (fascin actin-bundling protein 3)
- GALNT3 (polypeptide N-acetylgalactosaminyltransferase 3)
- GK (glycerol kinase)
- HCFC1R1 (host cell factor C1 regulator 1)
- HIF1AN (hypoxia inducible factor 1 subunit alpha inhibitor)
- HOXA1 (homeobox A1)
- ICAM1 (intercellular adhesion molecule 1)
- IGHG1 (immunoglobulin heavy constant gamma 1 (G1m marker))
- JADE3 (jade family PHD finger 3)
- KCNMB3 (potassium calcium-activated channel subfamily M regulatory beta subunit 3)
- KDM6B (lysine demethylase 6B)
- KRIT1 (KRIT1 ankyrin repeat containing)
- KRT8P12 (keratin 8 pseudogene 12)
- LILRB3 (leukocyte immunoglobulin like receptor B3)
- LMNB1 (lamin B1)
- LOC390998
- LOC729164
- LRRC41 (leucine rich repeat containing 41)
- LRRK1 (leucine rich repeat kinase 1)
- LTBP3 (latent transforming growth factor beta binding protein 3)
- MARK4 (microtubule affinity regulating kinase 4)
- MGMT (O-6-methylguanine-DNA methyltransferase)
- MIIP (migration and invasion inhibitory protein)
- MPZ (myelin protein zero)
- MZF1 (myeloid zinc finger 1)
- NCOA1 (nuclear receptor coactivator 1)
- NF1 (neurofibromin 1)
- NIPAL2 (NIPA like domain containing 2)
- NPRL3 (NPR3 like, GATOR1 complex subunit)
- NR2C2 (nuclear receptor subfamily 2 group C member 2)
- NRP1 (neuropilin 1)
- PAFAH2 (platelet activating factor acetylhydrolase 2)
- PIDD1 (p53-induced death domain protein 1)
- PKNOX1 (PBX/knotted 1 homeobox 1)
- PLA2G15 (phospholipase A2 group XV)
- PLK4 (polo like kinase 4)
- PMFBP1 (polyamine modulated factor 1 binding protein 1)
- PSMD13 (proteasome 26S subunit, non-ATPase 13)
- PTPN4 (protein tyrosine phosphatase non-receptor type 4)
- QTRT1 (queuine tRNA-ribosyltransferase catalytic subunit 1)
- RANBP1 (RAN binding protein 1)
- RBM5 (RNA binding motif protein 5)
- RECK (reversion inducing cysteine rich protein with kazal motifs)
- RELB (RELB proto-oncogene, NF-kB subunit)
- REST (RE1 silencing transcription factor)
- RMND5B (required for meiotic nuclear division 5 homolog B)
- RNF25 (ring finger protein 25)
- RNFT1 (ring finger protein, transmembrane 1)
- RUNDC3A (RUN domain containing 3A)
- RUNX1 (RUNX family transcription factor 1)
- SBNO2 (strawberry notch homolog 2)
- SENP3 (SUMO specific peptidase 3)
- SERPINI2 (serpin family I member 2)
- SETD2 (SET domain containing 2, histone lysine methyltransferase)
- SIPA1L1 (signal induced proliferation associated 1 like 1)
- SLC48A1 (solute carrier family 48 member 1)
- SNX29P2 (sorting nexin 29 pseudogene 2)
- SOX4 (SRY-box transcription factor 4)
- SPN (sialophorin)
- SSH3 (slingshot protein phosphatase 3)
- ST14 (ST14 transmembrane serine protease matriptase)
- TAF15 (TATA-box binding protein associated factor 15)
- TLE1 (TLE family member 1, transcriptional corepressor)
- TRADD (TNFRSF1A associated via death domain)
- TUBGCP2 (tubulin gamma complex component 2)
- UBAP2L (ubiquitin associated protein 2 like)
- UBE2H (ubiquitin conjugating enzyme E2 H)
- VPS13A (vacuolar protein sorting 13 homolog A)
- WDTC1 (WD and tetratricopeptide repeats 1)
- ZNF324 (zinc finger protein 324)
- ZNF710 (zinc finger protein 710)

Decreased expression (97):
RRS1, GCNT1, STAP1, SLC2A9, NSD1, MOB3B, FMO4, CCDC25, RETN, MYL5, TAOK1, RHOBTB2, IL24, AAAS, RHBDF2, HP, GPR65, SHPK, MDM4, MCOLN1, C3, H4C11, CENPB, KIAA0586, PARPBP,
POLR2F, R3HCC1L, FAM204A, LXN, KCNMB1, SLC29A3, ABHD4, TMEM53, KATNBL1, IKZF5, ANKRD55, IFI44L, ITPKC, INPP5A, RNF121, NKG7, USP19, ENTPD7, KIAA0319L, NOL6, SHFL, OAS3, MX1, APOLD1, ANKRD40,
H2BC11, KIF13B, AGO4, PDLIM2, ZBTB6, RARS1, CEP97, PIEZO1, XAB2, DNAJC1, TEC, GDAP2, ACYP2, LY6E, PRRC1, ZNF175, MYO1E, MYO9A, TRIM66, RNF122, MX2, POMZP3, OR7E47P, MRTFB, PEMT,
KIF18A, BPNT2, SLITRK5, MICOS10P1, MYBBP1A, SARS2, PRR7, FHIT, PRR3, TRIM25, LAX1, IPPK, RNF167, SERPINE2, H2BC10, S1PR4, EEF1A2, FBXL15, MUL1, GIPC1, GPKOW, ABHD17B
